Organism: Homo sapiens
Source: Harmonizome dataset NIBR DRUG-seq U2OS MoA Box Gene Expression Profiles
Set type: drug perturbation
Association: gene-drug perturbation associations by differential expression of gene following drug perturbation
Measurement: gene expression by RNA-seq

Increased expression (10):
RPS28 RPL37 PPIC RNF138 RPL18A RPL35 MYL6 SPCS1 RPS18 MRPL40

Set: BF-97-LS55_10uM
Dose=10uM, Peptide Deformylase (PDF) Inhibitors targeting PDF (Novartis)
